# PDPN Macrophages knockdown GSE79160

Organism: Homo sapiens
Source: Enrichr library RNA-Seq Disease Gene and Drug Signatures from GEO
Set type: genes differentially expressed between conditions of a GEO RNA-seq study
Resource: http://www.ncbi.nlm.nih.gov/geo/

Up-regulated or higher (497):
HNRNPC, ARHGEF28, MSMO1, SH2B3, UAP1, AFF4, RRAS2, ITPRID2, RAB7A, GGT5, TARS1, SELE, INSIG1, UBD, MMRN2, FILIP1L, PLK2, DKK3, CXCL1, SLC16A3, RPL36AL, ANP32B, CYTL1, RIPOR1, CLIC1,
XRCC6, OLFML3, DNAJC7, THBD, EIF3J, KLF6, ABI3BP, MYL12B, PKIG, ACTR3, NT5E, HMOX2, PLVAP, BZW1, F2RL1, KPNA3, PTPRF, CD59, PIK3C2A, SLC4A7, RAD23B, CRIM1, NAV2, VKORC1L1, TLR4,
PDIA6, COL4A1, RHOB, MT-CO3, MCAM, SMIM15, TRIO, CCNYL1, NOLC1, MCL1, LDLR, IGF2BP3, VCL, XPOT, KRT7, TNFRSF21, TEK, PNRC2, DNAJC10, ZDHHC20, LTB, BACE2, IDI1, S1PR1, ALCAM,
CDV3, MT-ND5, TMEM87B, GXYLT1, ITGA2, WNK4, NFKB2, RHOQ, MTATP6P1, SLC20A1, MT-CO2, TXNRD1, PMP22, UXS1, MMP10, NNMT, RECK, ASAP2, SEC24A, GPR4, LEPROT, MMP1, CCN2, FRMD4A, CAVIN2,
ZNF185, CLIP3, CD9, JAG1, MAP7D3, KLHL4, STT3B, HNRNPA2B1, EOGT, ITGB1, PELI1, TMOD1, TMEM123, FLOT2, ACSL4, HSPA8, CX3CL1, NAA50, SLC38A1, TAGLN2, GLCE, PDIA3, LARP4, SH3BP5, PALM2AKAP2,
FAM3C, RND3, CELF2, ITPR2, TSPAN3, CFLAR, CLDN11, TNFAIP3, SRGN, TPM3, POU2F2, MCFD2, TGFBR2, FERMT2, GNB4, SORBS2, PTPRE, ZC3H7B, AXL, RASSF8, HSP90B1, PTPN1, BCL6B, UNC5B, BCAT1,
KLF3, DDX3Y, TNFAIP2, ARCN1, ENO1, CLIC4, ASAP1, SACS, SSB, ATP1B1, CMIP, RCN1, SEMA3G, AC113404, SCD, ITGAV, EIF5A, NFE2L2, PEA15, SMC4, TNPO1, IER3, FDFT1, PSMD7, F2R,
GNG12, PRXL2B, IL13RA1, ATP11B, SAMD4A, CALR, SMAD3, KRT18, CXCL8, COLGALT1, VPS4B, UBASH3B, DBN1, WDR1, PHACTR2, TMED10, PTP4A2, THBS1, SBDS, HSP90AB1, KPNA4, ITGA5, MGAT4A, CD44, GALNT1,
EIF4G2, H3-3B, ANXA5, HYAL2, HMGA2, GYPC, YWHAG, NCEH1, CTTN, ANXA2, ST13, PIK3R1, FMNL3, CEP170, NFKBIA, SSR1, CYGB, TNFRSF10B, TAPBP, EIF5, ANKRD1, PFKP, LMO7, SQSTM1, TGOLN2,
PHF10, MTRNR2L12, SOX7, IL32, CCL20, UBB, MXRA7, PTX3, ANXA1, ATP1A1, CYP51A1, CYLD, PROCR, DENND11, MGLL, CALU, MAPRE1, GNS, HM13, LTBP2, ESAM, ATP8B1, APLN, PRNP, STX12,
EIF4E2, EPB41L3, COLEC12, CD47, ADAM9, PSMD2, FRMD6, HNRNPK, HHIP, GALNT7, ERO1A, CDH5, SMS, C5orf15, TPM1, SQLE, HMGN1, IFNAR1, OTOF, PICALM, MT-ATP6, CSRP1, LASP1, PVR, FADS3,
NRAS, RGS3, ADGRG6, ADGRL4, TINAGL1, CLIP1, MAP1LC3B, STX3, SLC35F2, YPEL2, RAN, ICAM2, CSF1, CD63, TMED7, RAB3B, VDAC1, SERINC1, JUN, HACD3, MAP4K4, TM9SF3, PITPNA, LIPG, HSP90AA1,
ITGA6, RAB1A, PIEZO2, ACTB, TGM2, B4GALT1, BPNT2, ATP6V1A, TRAM2, IPO11, PGM3, TEAD1, G0S2, CAV2, ICAM1, UHMK1, BIRC3, CCN1, NUCLEOLIN, ANXA3, MYL12A, PLOD2, MBNL1, CNTNAP1, CD164,
RAI14, PHLDA1, ROCK2, BMP4, ACKR3, UGCG, SLC12A2, RAC2, RALA, CANX, RTN4, SETD7, MORF4L2, ACSL3, PGM2L1, FLT1, TNFSF15, IGF2BP2, ACTG1, SSR3, SIRPA, SNCG, KDR, ATP2A2, CALM1,
WARS1, FBLIM1, SLC38A2, MTRNR2L1, CALM2, UBE2G2, TAX1BP1, RIPK2, CBX3, HYOU1, CDC27, SLC39A14, SH3D19, EDN1, CHD3, CD99, PLSCR4, HSPH1, CLEC1A, TUBA1A, MT1E, PNP, DHCR24, SPARC, AKT3,
FGF14, NEK7, FLRT2, KPNA2, MBNL2, OTUD4, CD274, MYO1B, SET, B2M, CCDC50, MORF4L1, DIPK2B, EHD4, NFE2L3, TACC2, CTSZ, TNFSF10, ADGRG1, HBEGF, ROBO4, LAMA4, HIF1A, MAP1B, FNDC3B,
RAB18, MT-ND4, DICER1, TANK, ARSJ, PARVA, SOD2, NIPA1, EBNA1BP2, DCUN1D1, MICAL2, YWHAZ, SLC41A1, CCND2, TOP1, FUBP1, RPL7L1, PPME1, SDCBP, RHOA, SNAPC1, LOX, TPM4, TMED5, MAPK6,
HMGCS1, PTK2, LDHA, LOXL2, WSB2, CALD1, RGPD6, ARL6IP5, NFE2L1, DDAH1, DNAJA1, GNB1, TXNDC5, SP100, LAMC1, FSTL1, TUBB6, SEC14L1, ERG, SERBP1, NUCB2, SLC39A6, GNAI2, ILK, CDK17,
SMURF2, MT-ND6, CCT6A, SH3BGRL3, YWHAE, UBE2H, CD93, MT-ND4L, PMAIP1, PLA2G4C, CCND1, ODC1, GNG5, CYCS, DNAJB6, RGS4, LAMB1, TNFSF18, MT2A, BMP2K, PECAM1, GNPNAT1, HSPA5, CDK2AP1, TMED2,
CAV1, NEDD4, ADGRF5, MYCT1, CAPN2, COTL1, SYNJ2, MSN, KTN1, ITGA1, SCRN1, CKAP4, AZIN1, LIMA1, FKBP1A, CCL2, PCGF5, DCBLD2, BGN, EIF2S2, ARHGDIB, GSPT1

Down-regulated or lower (496):
ABCF2, ABL1, ABLIM1, ACTN4, ACTR1A, ADD3, AFF1, AGPAT1, AHCY, AHNAK, AHR, AKAP12, AKT1S1, ALDH1A1, ALPK3, ANGPT2, ANKRD11, ANKRD17, ANKRD52, AP1B1, AP2B1, AP3D1, APEX1, APLP2, APP,
ARHGAP17, ARHGAP21, ARHGAP23, ARHGAP29, ARHGDIA, ARHGEF12, ARL4A, ARL6IP1, ATF7IP, ATN1, ATP9A, BAZ2A, BCAR1, BCR, BMPR2, BRD4, BSG, BTBD3, BTG1, C1orf115, CALCRL, CALM3, CAPNS1, CAPZB, CARM1,
CAST, CAVIN1, CBX5, CCDC88A, CCNG1, CD109, CD55, CDC25B, CDC37, CDH13, CEACAM1, CFL1, CHD2, CIC, CLSTN1, CLU, CNN3, CNTNAP3B, COL18A1, CPD, CPT1A, CREB3L2, CREBBP, CS, CSDE1,
CSNK2A1, CTBP2, CTDSP2, CTDSPL, CTNND1, CTSA, CTSD, CTSL, CUL4B, CYB5R3, DAG1, DAZAP1, DCAF7, DDB1, DDX17, DEPP1, DMTN, DOCK6, DOCK9, DPP4, DYNC1H1, ECE1, ECSCR, EDNRB, EEF1A1,
EEF1D, EEF1G, EEF2, EEIG1, EFEMP1, EFNA5, EFNB2, EHD2, EI24, EIF3E, EIF3F, EIF3H, EIF3L, EIF4A2, EIF4B, EIF4EBP2, EIF4G1, ELK3, ELK4, EMC10, EPAS1, EPB41L2, EPHB4, EPN1, FABP4,
FABP5, FABP5P7, FAM120A, FBXL7, FGD5, FKBP5, FLI1, FLNA, FLOT1, FN1, FNBP1, FOXN3, FOXO1, FOXP1, FTH1, FTL, FURIN, GABARAP, GARS1, GASK1B, GATAD2A, GIMAP4, GIMAP5, GIMAP6, GIMAP7,
GIMAP8, GIT1, GNA11, GNAS, GNG11, GORASP2, GPX1, GRN, H1-0, H3-3A, HADHA, HCFC1, HDLBP, HLA-C, HLA-E, HMGA1, HMGB1, HMGN2, HNRNPA1, HNRNPH1, HNRNPUL1, HSPB1, HUWE1, IFI16, IFITM3,
IGFBP4, IL6ST, ILF3, IQGAP1, ITGB3, ITGB4, ITM2B, JUP, KANK2, KBTBD11, KCTD12, KHDRBS1, KHSRP, KIF1C, KMT2D, KMT2E, KPNB1, LAMB2, LDB2, LIPA, LMNA, LMNB2, LRP5, LRRC8A, LRRFIP1,
LTBP1, LYVE1, MACF1, MAF, MAGI1, MALL, MAP4, MARCKSL1, MATR3, MAZ, MDK, MDM2, MEGF8, MGAT5, MGP, MKI67, MKNK2, MLLT1, MLXIP, MPRIP, MT-CYB, MT-ND2, MTA1, MTCL2, MTSS2,
MTUS1, MYADM, MYH10, MYH9, MYO1C, MYO6, MYO9B, MYOF, MYZAP, NACC1, NAMPT, NAP1L1, NASP, NCOR1, NCOR2, NDRG4, NEDD9, NFAT5, NFIB, NFIC, NID1, NONO, NOP53, NOTCH1, NPEPPS,
NPLOC4, NPM1, NR2F2, NRARP, NRP2, NSD2, NTAN1, NTN4, NUDT3, NUDT4, NUMA1, NUMB, P4HB, PABPC1, PAK2, PAM, PAPSS2, PBX2, PDE2A, PDK4, PDLIM1, PDPN, PDXDC1, PEAK1, PEG10,
PHB2, PIEZO1, PIP5K1C, PITRM1, PKHD1L1, PKM, PLBD2, PLCG1, PLEC, PLP2, PLS3, PLXND1, PML, PODXL, POLR2A, POM121, POM121C, POSTN, PPFIBP1, PPM1D, PPM1F, PPP1R16B, PRKACA, PRKAR1A, PRKDC,
PROX1, PRRC2A, PRRC2B, PRXL2A, PSAP, PTMA, PTMS, PTPN14, PTPN18, PTTG1IP, PXDN, PXN, PYGL, RAC1, RACK1, RALY, RAPH1, RASSF2, RBFOX2, RBM15B, RCC2, RDX, RELN, RERE, RESF1,
RNF44, RP11-466H18, RPL10, RPL10A, RPL11, RPL12, RPL13, RPL13A, RPL13AP5, RPL14, RPL15, RPL17, RPL18, RPL18A, RPL19, RPL21, RPL23, RPL23A, RPL24, RPL26, RPL27, RPL27A, RPL28, RPL29, RPL3,
RPL30, RPL31, RPL32, RPL36, RPL36A, RPL37, RPL37A, RPL39, RPL4, RPL41, RPL5, RPL7, RPL7A, RPL8, RPL9P8, RPLP0, RPLP1, RPS10, RPS11, RPS12, RPS15A, RPS16, RPS17, RPS18, RPS19,
RPS2, RPS20, RPS24, RPS25, RPS26, RPS27, RPS27A, RPS3, RPS3A, RPS4X, RPS6, RPS6KA2, RPS7, RPS8, RPS9, RPSA, RTL8C, S100A10, SASH1, SDC3, SEC61A1, SELENON, SEMA3A, SEMA6A, SEMA6B,
SERPINB9, SERPINH1, SH3BGRL2, SH3GL1, SHE, SLC22A23, SLC25A44, SLC25A6, SLC39A1, SLC40A1, SLC45A4, SMARCA4, SMARCA5, SMARCC1, SMARCC2, SMTN, SMYD2, SNCA, SNRK, SNTB2, SNX3, SORBS3, SOX18, SPTAN1, SPTBN1,
SRCAP, SRPX, SRRM2, STARD7, STAT3, STK24, STMN1, SUMO3, SUPT16H, SYNM, TACC1, TACSTD2, TBX1, TBX18, TCF7L1, TFPI, TFPI2, TGFB1, TIMP3, TJP1, TKT, TLN1, TM4SF1, TMSB10, TMSB4X,
TMT1A, TNRC18, TOP2A, TP53INP2, TPGS2, TPP1, TPR, TPT1, TSPAN14, TTC3, TTYH3, TUBA1B, TUBA1C, TUBB, TXNIP, UACA, UBAP2L, UBE2I, UBE2V1, UBQLN4, UQCRB, USP22, UTRN, VAT1, VIM,
VWF, WAC, WASF2, WBP2, WFS1, WNK1, WSB1, WWC3, WWTR1, YBX1, YBX3, YLPM1, YTHDC2, YWHAH, ZBTB4, ZFP36L1, ZFP36L2, ZMAT3, ZMIZ1, ZMYND8, ZNF521

Study: GSE79160
